Gene list: FTX-ASO_G0230590_05-DEGs
Species: Homo sapiens
Database: Enrichr library FANTOM6 lncRNA KD DEGs
Set type: genes differentially expressed after knockdown, knockout, mutation or overexpression of the named gene
Resource: https://fantom.gsc.riken.jp/6/

Down-regulated or lower (5):
MTND1P30, RMRP, RN7SK, STMN2, TMEM45A
